Organism: Mus musculus
Source: Enrichr library RNAseq Automatic GEO Signatures Mouse
Set type: genes differentially expressed between conditions of a GEO RNA-seq study

Up-regulated or higher (250):
Hhipl1, Parp12, Dio2, Oplah, Apba2, Rragd, Iigp1c, Gbp3, Adh7, Pik3ip1, Trafd1, Rnf114, H2-T5, Apol9a, Lrrn4cl, Mxd1, Stat1, Plekha4, Cipc, Trim30a, Parp9, Frrs1, Ifi204, Oas1a, Ly6e,
Gys1, Ccdc136, Focad, Erap1, Gm12185, Cdo1, Plin4, Abca2, Gab2, Plaat3, Vat1l, H1f0, Fads6, Slc38a1, Idua, Psmb8, Aldh3a1, Slfn5, Nlrc5, Pgbd5, Ifi47, Irgm1, Ly6a, Mndal, Irf7,
H2-K2, Ticam1, Rab27a, Lgals3bp, Or2v1, Xaf1, Syngr1, Notch3, Cilp2, Galm, Usp18, Glb1, Mbp, Nmnat2, Mx2, Gpr68, Col11a2, Piezo1, Tmem106a, Lonrf3, Tlr2, Il18bp, Cdkn1c, H2-T10, H2-M3,
Gyg1, Hsd3b7, Nhsl3, Kbtbd11, Dtx3l, Vegfb, Bst2, AI607873, Tmem43, Agrn, Tmem268, Nqo1, Hpcal1, Ahrr, Siva1, Slfn8, H2-Q7, H2-Q2, Adar, Ip6k3, Tgtp1, Gpc1, Itgb3, Tapbpl, Ace,
Abca3, Gvin2, Phf11d, Col18a1, Isg20, Tor3a, Mustn1, Coch, Zbp1, Polm, Mlkl, Isg15, Oas2, St6gal1, Hoatz, Ifit2, Epsti1, H2-Q5, Cdc42bpg, Ifi44, Anxa8, Znfx1, Ifit1, Malsu1, Stat2,
Klhl40, H2-Q6, Dcxr, Zbtb47, H2-T11-ps, Inhbb, Mroh1, Slc6a8, Prkcsh, Tap1, Acot1, Il12rb1, Rad51d, Sulf2, Optn, Cep170b, Lrrc32, Sp100, Ccrl2, Ifih1, Igtp, H2-T13, Trim12a, Chchd10, Anpep,
Ifi44l, Cxcl11, Fam53b, Zc3hav1, Trim7, Mpst, Gtse1, Iigp1, Slfn9, Lama5, Atp6v0e2, Angpt4, Plekho1, Mx1, Grina, Mmp15, Ifi205, Gdf15, Zkscan17, Gm12250, Adss1, Neu1, Phf11b, Calhm6, Oasl2,
H2-T24, Tpp1, Eml1, Gfra1, C4b, Ttc39c, Repin1, Tgtp2, Cxcl9, Cd274, Plekhn1, Gdpd5, H2-D1, Parp11, Pax5, Lgals3, H2-T22, Gbp2b, BC023105, Ifi35, Sdc3, Apol9b, Dapk1, Mtss2, Ftl1-ps1,
Rnf31, Xdh, Sord, H2-K1, H2-T23, Cd109, Slfn2, Oas3, Phyhd1, Naga, Tiparp, Tap2, Uba7, Ifit3, Herc6, Dhx58, Trim34b, Ifi203, Tmem140, Psmb9, Ahnak2, Cmpk2, Tapbp, Oas1g, Galns, Unc93a2,
Gbp11, Rtp4, Homer3, Scpep1, Rnf213, Steap3, Samd14, Psmb10, Gstt2, Trp53i11, H2-Q4, Rsad2, Gpnmb, Oasl1, Cxcl10, Gm6548, Ogfr, Psme1, Ifit3b, Haus4, Marcksl1, Ifi208, Tbc1d2, Naglu

Down-regulated or lower (250):
Abca8a, Acta2, Adam9, Adgre1, Adk, Adm, Agtr2, Ahr, Aldh18a1, Amotl2, Angpt1, Angptl4, Anxa2, Anxa3, Anxa5, Arcn1, Arf4, Arsj, Atp2b4, Bcat1, Brinp1, C1qtnf7, Cacna1c, Cacna1d, Cacna1g,
Cacna2d1, Calm1, Calu, Cav1, Cbln1, Ccl20, Ccn2, Ccn4, Ccnd1, Cd302, Cd34, Cdc42ep1, Cdc42ep5, Cdk7, Cdr2, Cers6, Cfh, Chl1, Ckap4, Cnn1, Cnn2, Col11a1, Col12a1, Col23a1, Col3a1,
Copb2, Csgalnact1, Ctps1, Ctxnd1, Cxcl1, Cyp2f2, Cyp51, Dcn, Dio3, Dkk2, Dnajc3, Eda, Efemp1, Ehd2, Emp1, Epha3, Etv1, Etv5, F2r, Fam114a1, Fam20a, Far1, Fgf10, Fgf7, Fibin,
Fkbp14, Fst, Fstl1, Fstl3, Fzd1, Fzd4, Galnt13, Gas2, Gja1, Gnpnat1, Golt1b, Gpm6b, Hdlbp, Heg1, Hmgcr, Hmgcs1, Hp, Hpgd, Hs6st2, Hspa5, Id4, Idh1, Idi1, Ifngr1, Ikbip,
Il18rap, Il1rap, Il33, Il6, Insig2, Itga9, Kctd12, Kdelr2, Lama2, Lcn2, Lgi2, Lgr5, Limch1, Lman1, Loxl2, Lrrc17, Lrrn3, Lum, Lurap1l, Lyz2, Lztfl1, Maged1, Maged2, Magohb, Man1a,
Manf, Marco, Mctp1, Medag, Meox2, Mme, Mmp13, Mmp3, Mmp9, Morf4l2, Msr1, Myadm, Myl9, Myo1b, Ndrg4, Nedd9, Nfib, Npy1r, Nrp1, Oat, Ostc, P3h2, P4ha2, Palmd, Pcdh18,
Pcp4l1, Pde4b, Pde9a, Pdgfc, Pdlim1, Pdlim5, Pgm3, Pid1, Pak1, Plagl1, Plat, Plaur, Plcl1, Plek, Prkg2, Prrc1, Prss23, Ptgfr, Ptprk, Pycr1, Rab23, Rab3il1, Rbfox1, Rcn1, Rgs4,
Rhoj, Rnd1, Rnd3, Robo1, S100a10, S100a11, S100a4, Saa3, Sap18, Sar1a, Scd1, Sec16b, Sec23a, Sec24d, Selenoi, Selenos, Sema3a, Sema5a, Serp1, Serpina3c, Serpina3g, Serpine1, Sertad4, Sfr1, Sfrp1,
Siglecg, Slc1a3, Slc2a10, Slc2a13, Slco3a1, Spon1, Spry1, Spry4, Sqle, Srpx, Srsf6, Ssr1, Ssr3, Stard4, Steap4, Stt3a, Syt13, Tagln, Tank, Tcp11l2, Tfpi, Tgfbi, Thbs1, Timp1, Timp3,
Tm4sf1, Tmem123, Tmem176a, Tmem263, Tmsb4x, Tnc, Tnfrsf11b, Tnmd, Tnn, Top2b, Tpm4, Trib2, Tril, Tslp, Tuba1c, Uba5, Ubfd1, Uso1, Vdr, Wfdc17, Wipi1, Wnt5a, Xbp1, Zfp354c, Zfp9

Gene set: Throughput Molecule Screening Nrf2-Dependent GSE130294 3
Study: GSE130294
